Organism: Homo sapiens
Source: Enrichr library LINCS L1000 Chem Pert
Set type: genes differentially expressed after treatment with a drug or compound
Resource: https://clue.io/

Up-regulated or higher (197):
ACOX1, CCDC144A, COPS8, CMPK1, LAMA1, PTGES, ASPH, CPNE6, MSX1, UBR7, PRX, RASA1, MTERF3, AKAP9, CCNA1, CDC14B, DKFZP434A062, TAF4, TLR5, RREB1, ACTL7A, DAG1, TRIM2, HUNK, PRPSAP2,
ITPK1, NRG1, HUS1, SMC3, INO80B, HTR5A, KCNA3, RPA1, PTMA, NCR3, LAMA3, CCND2, PRAMEF12, EHD2, GP9, TMEM97, KLHL20, IGHM, IREB2, AOX1, C1QB, WSB2, WNT7A, CDK13, ANKRA2,
NFIB, CFH, IPO7, CDC14A, NPM1, PRG4, CD58, ADRA1A, LPAL2, FKBP3, HMGXB4, CD81, FBXO24, ATP6V0A2, ITGB4, NR0B2, ACOT9, MEIS3P1, TEDC2, PPP2R5D, EI24, SYNRG, ALDH3A1, AHCYL2, AKR7A2,
ITGA2B, PPP1R3D, ADAMTS7, C2CD3, POGLUT2, C1QA, DPF2, GK, NPEPL1, NPHS1, KCNF1, CTSS, ALMS1, IL16, CASKIN2, H2AX, AKAP13, APOOL, APLNR, IGHA1, STUM, GAR1, PSG3, REEP4, PRAMEF11,
FAM182B, EPHA3, APLP1, NRXN2, TAF5, HSPH1, CLOCK, ENDOU, XK, CCDC86, TOR3A, CYP1A2, DST, APOE, BCL6, KCNQ1, CAPG, KAT2B, PLS1, C6orf120, ARHGDIA, ADCYAP1, DCUN1D4, KCNQ2, FRS2,
ASB4, TCP10L3, KCNS3, HSPG2, ATP6V0E1, EPOR, CYP11A1, ITCH, PRNP, CRH, KDM6A, ANKRD12, FASTKD5, TAF9B, EIF3A, NBR1, ITGA8, OSGIN1, CHRNA3, NPHS2, ZNF362, TCTA, ACAA2, ATXN10, KLHL26,
CA4, CPOX, APBB2, DDX27, LAMB4, LDLRAP1, INPP5B, SERPINA6, ARG1, HAB1, NPHP4, MTMR7, ABCA1, OSBPL7, DPM2, COPS7B, BDH2, GHR, CD68, ENPP1, MARS1, ZNF91, PRPF4, HDAC6, NRSN2,
ATXN2L, CPNE3, FERMT2, TGFBR2, SPICE1, MPZL1, NPTN, PROS1, NPAS1, OPRM1, WASHC3, RETREG2, SPAG4, LAP3, NR0B1, TCP11L1, HLA-DRA, HOXB8, LFNG, LTBP4, ZNF862, ADARB1

Down-regulated or lower (189):
AASDHPPT, ABCA2, ABCB6, ACSBG1, ACSL5, ACTN4, ACTR5, ADCY2, ADCY3, ADM, ADSS2, AFM, AIMP2, ALG6, AP1M2, AP3D1, APC2, ARHGAP25, ARHGAP33, ARHGAP4, ARID1A, ARID5B, ARL3, ASGR1, ATP6V0E1,
ATRX, AZIN1, B4GALT7, BCLAF1, BCR, BGN, BICD2, BLCAP, BLK, BLOC1S1, BNIP1, BOP1, BRD4, BRF2, BTK, BUB1, C1orf159, C3, C6orf62, CADM4, CALML5, CAMK2G, CAMSAP1, CAPZB, CAV1,
CBX3, CCDC25, CCKAR, CCL18, CCZ1, CD244, CD28, CD52, CD7, CDC14A, CDK19, CDK2, CDK5RAP3, CEACAM5, CENPE, CEP135, CETN2, CHAT, CHD3, CHD7, CHIC2, CHRNA4, CHRNA6, CHRNG, CISD1,
CLCA1, CLEC4M, CLEC7A, CNOT7, COL11A1, COL19A1, COL1A1, COL8A1, CPS1, CPS1-IT1, CRHR2, CROCC, CRYZ, CSPG5, CTNND1, DAXX, DCK, DCTN3, DEGS1, DEPDC5, DHRS2, DIAPH2-AS1, DKK3, DNAH17, DNAJC4,
DNAJC9, DOCK6, DOK4, DPYD, DPYSL3, DRAM1, DSCC1, DSCR4, DUX1, DYNC2LI1, DYRK1B, EIF1AX, EIF3M, EIF4A1, EIF5A, EIF5B, EPHB1, EPRS1, FOXF1, FOXI1, FTSJ1, GAA, GAPDH, GDI2, GET1,
GGA1, GHITM, GJA5, GMIP, GNG11, GPR65, HAX1, HBB, HESX1, HHEX, HHLA1, HLA-DMA, HNRNPU, HRC, HROB, HSD17B11, HTRA1, IL1A, JMJD6, JPT2, KCTD5, KDELR2, KIFBP, KNG1, LYRM1,
LYSET, MNAT1, MTDH, MYL9, NIPSNAP1, NOSIP, NUP133, OXCT1, PIGB, PRB1, PRDX6, PSMC6, PTGER4, PTGES, PTGS1, PTPN1, PUM2, PVRIG, RBM12B, RFC2, RFX5, RGS2, RPN1, SH3BP5, SHB,
SIRT5, SLC25A46, ST7, TALDO1, TANC2, TCERG1, TMCO1, TMED10, TOP2A, TPM1, TSPAN3, TUBB6, UBE2J1, ZC2HC1C

Set: CPC002 HA1E 24H-vorinostat-10.0
